Set: Predesigned assays taqman expression gene, PMC5692555 (Table1)
Species: Homo sapiens
Database: Enrichr library Table Mining of CRISPR Studies
Study: PMC5692555
Set type: hits from tables of published CRISPR screens

Genes (15):
- ANPEP (alanyl aminopeptidase, membrane)
- CDX2 (caudal type homeobox 2)
- ENPEP (glutamyl aminopeptidase)
- GAPDH (glyceraldehyde-3-phosphate dehydrogenase)
- GATA2 (GATA binding protein 2)
- GATA3 (GATA binding protein 3)
- GCM1 (GCM transcription factor 1)
- GSC (goosecoid homeobox)
- MESP1 (mesoderm posterior bHLH transcription factor 1)
- POU5F1 (POU class 5 homeobox 1)
- ROR2 (ROR family WNT receptor 2)
- TFAP2A (transcription factor AP-2 alpha)
- TFAP2C (transcription factor AP-2 gamma)
- TP63 (tumor protein p63)
- VGLL1 (vestigial like family member 1)
